# BRD-A56020723_CA-074-Me_HT29_24.0_h_10.0_um

Organism: Homo sapiens
Source: Harmonizome dataset LINCS L1000 CMAP Signatures of Differentially Expressed Genes for Small Molecules
Set type: small molecule perturbation
Association: gene-small molecule associations by differential expression of gene following small molecule perturbation
Measurement: gene expression by L1000 assay

Increased expression (99):
- 1060P11.3
- ABCB6 (ATP binding cassette subfamily B member 6 (LAN blood group))
- ABHD2 (abhydrolase domain containing 2, acylglycerol lipase)
- ABHD4 (abhydrolase domain containing 4, N-acyl phospholipase B)
- ACKR3 (atypical chemokine receptor 3)
- ADM (adrenomedullin)
- AGT (angiotensinogen)
- AKR1B10 (aldo-keto reductase family 1 member B10)
- AKR1C1 (aldo-keto reductase family 1 member C1)
- AKR1C2 (aldo-keto reductase family 1 member C2)
- AKR1C3 (aldo-keto reductase family 1 member C3)
- ALDH3A1 (aldehyde dehydrogenase 3 family member A1)
- APOBEC3B (apolipoprotein B mRNA editing enzyme catalytic subunit 3B)
- ASPH (aspartate beta-hydroxylase)
- ASPN (asporin)
- ATP6V1A (ATPase H+ transporting V1 subunit A)
- BAG2 (BAG cochaperone 2)
- BCL6 (BCL6 transcription repressor)
- C3 (complement C3)
- CA12 (carbonic anhydrase 12)
- CASP7 (caspase 7)
- CBR3 (carbonyl reductase 3)
- CDA (cytidine deaminase)
- CEBPA (CCAAT enhancer binding protein alpha)
- CHST11 (carbohydrate sulfotransferase 11)
- CLU (clusterin)
- COL15A1 (collagen type XV alpha 1 chain)
- CRISPLD2 (cysteine rich secretory protein LCCL domain containing 2)
- CTSL (cathepsin L)
- CXCL13 (C-X-C motif chemokine ligand 13)
- CXCL14 (C-X-C motif chemokine ligand 14)
- CXCL8 (C-X-C motif chemokine ligand 8)
- CYBA (cytochrome b-245 alpha chain)
- DEFB1 (defensin beta 1)
- DUSP5 (dual specificity phosphatase 5)
- ELOVL5 (ELOVL fatty acid elongase 5)
- EPHX1 (epoxide hydrolase 1)
- EREG (epiregulin)
- FABP4 (fatty acid binding protein 4)
- FN1 (fibronectin 1)
- FOLR1 (folate receptor alpha)
- FOSL1 (FOS like 1, AP-1 transcription factor subunit)
- FZD7 (frizzled class receptor 7)
- G0S2 (G0/G1 switch 2)
- G6PD (glucose-6-phosphate dehydrogenase)
- GAA (alpha glucosidase)
- GCLC (glutamate-cysteine ligase catalytic subunit)
- GCLM (glutamate-cysteine ligase modifier subunit)
- GEM (GTP binding protein overexpressed in skeletal muscle)
- GHITM (growth hormone inducible transmembrane protein)
- GJA1 (gap junction protein alpha 1)
- GPC1 (glypican 1)
- GPI (glucose-6-phosphate isomerase)
- GPX2 (glutathione peroxidase 2)
- HDGFL3 (HDGF like 3)
- HMOX1 (heme oxygenase 1)
- IDH1 (isocitrate dehydrogenase (NADP(+)) 1)
- ITPR1 (inositol 1,4,5-trisphosphate receptor type 1)
- JARID2 (jumonji and AT-rich interaction domain containing 2)
- KYNU (kynureninase)
- LMO2 (LIM domain only 2)
- MAFB (MAF bZIP transcription factor B)
- MAP1B (microtubule associated protein 1B)
- ME1 (malic enzyme 1)
- MUC1 (mucin 1, cell surface associated)
- NAMPT (nicotinamide phosphoribosyltransferase)
- NKX3-1 (NK3 homeobox 1)
- NQO1 (NAD(P)H quinone dehydrogenase 1)
- NRIP3 (nuclear receptor interacting protein 3)
- PCOLCE2 (procollagen C-endopeptidase enhancer 2)
- PFN2 (profilin 2)
- PGD (phosphogluconate dehydrogenase)
- PIR (pirin)
- PLAUR (plasminogen activator, urokinase receptor)
- PLPP3 (phospholipid phosphatase 3)
- PRCP (prolylcarboxypeptidase)
- PROCR (protein C receptor)
- PTGES (prostaglandin E synthase)
- RAB5IF (RAB5 interacting factor)
- RAC2 (Rac family small GTPase 2)
- RAP1GAP (RAP1 GTPase activating protein)
- RHOB (ras homolog family member B)
- SCD (stearoyl-CoA desaturase)
- SFN (stratifin)
- SLC16A3 (solute carrier family 16 member 3)
- SLC2A1 (solute carrier family 2 member 1)
- SLC7A11 (solute carrier family 7 member 11)
- SMAD3 (SMAD family member 3)
- SORD (sorbitol dehydrogenase)
- SPAG4 (sperm associated antigen 4)
- SPARCL1 (SPARC like 1)
- SYNJ2 (synaptojanin 2)
- TNFAIP6 (TNF alpha induced protein 6)
- TNPO1 (transportin 1)
- TRIM16 (tripartite motif containing 16)
- TSKU (tsukushi, small leucine rich proteoglycan)
- TXNRD1 (thioredoxin reductase 1)
- UCHL1 (ubiquitin C-terminal hydrolase L1)
- UGDH (UDP-glucose 6-dehydrogenase)

Decreased expression (61):
- ADH1B (alcohol dehydrogenase 1B (class I), beta polypeptide)
- ADIRF (adipogenesis regulatory factor)
- AKR7A3 (aldo-keto reductase family 7 member A3)
- AMIGO2 (adhesion molecule with Ig like domain 2)
- C4BPA (complement component 4 binding protein alpha)
- CCND2 (cyclin D2)
- CD40 (CD40 molecule)
- CD44 (CD44 molecule (IN blood group))
- CDC25B (cell division cycle 25B)
- CPM (carboxypeptidase M)
- CRABP1 (cellular retinoic acid binding protein 1)
- CRYBG1 (crystallin beta-gamma domain containing 1)
- CXADR (CXADR cell adhesion molecule)
- CYP4B1 (cytochrome P450 family 4 subfamily B member 1)
- DENND2D (DENN domain containing 2D)
- DKK3 (dickkopf Wnt signaling pathway inhibitor 3)
- DPP4 (dipeptidyl peptidase 4)
- ETV5 (ETS variant transcription factor 5)
- FCGBP (Fc gamma binding protein)
- GATA2 (GATA binding protein 2)
- GIMAP5 (GTPase, IMAP family member 5)
- H4C3 (H4 clustered histone 3)
- HPGD (15-hydroxyprostaglandin dehydrogenase)
- ID1 (inhibitor of DNA binding 1)
- IGFBP2 (insulin like growth factor binding protein 2)
- IL17RB (interleukin 17 receptor B)
- KIFBP (kinesin family binding protein)
- LDOC1 (LDOC1 regulator of NFKB signaling)
- LGR4 (leucine rich repeat containing G protein-coupled receptor 4)
- LOXL1 (lysyl oxidase like 1)
- MAF (MAF bZIP transcription factor)
- MCUB (mitochondrial calcium uniporter dominant negative subunit beta)
- MFAP5 (microfibril associated protein 5)
- MME (membrane metalloendopeptidase)
- MYBL1 (MYB proto-oncogene like 1)
- NKX2-1 (NK2 homeobox 1)
- NPDC1 (neural proliferation, differentiation and control 1)
- OLFM4 (olfactomedin 4)
- PAPSS2 (3'-phosphoadenosine 5'-phosphosulfate synthase 2)
- PDK4 (pyruvate dehydrogenase kinase 4)
- PEG10 (paternally expressed 10)
- PRRX1 (paired related homeobox 1)
- PRSS2 (serine protease 2)
- RECQL (RecQ like helicase)
- RGS2 (regulator of G protein signaling 2)
- RNASE1 (ribonuclease A family member 1, pancreatic)
- RPS4Y1 (ribosomal protein S4 Y-linked 1)
- SCGB1D2 (secretoglobin family 1D member 2)
- SFRP1 (secreted frizzled related protein 1)
- STK26 (serine/threonine kinase 26)
- TARP (TCR gamma alternate reading frame protein)
- TCF21 (transcription factor 21)
- TGFBR3 (transforming growth factor beta receptor 3)
- TM4SF4 (transmembrane 4 L six family member 4)
- TNFSF4 (TNF superfamily member 4)
- TPSAB1 (tryptase alpha/beta 1)
- TSPAN13 (tetraspanin 13)
- TSPAN4 (tetraspanin 4)
- TSPAN8 (tetraspanin 8)
- TUBA1A (tubulin alpha 1a)
- TXNIP (thioredoxin interacting protein)
